Gene list: ulcerative colitis DOID-8577 human GSE6731 sample 760
Species: Homo sapiens
Database: Enrichr library Disease Perturbations from GEO
Study: GSE6731
Set type: genes differentially expressed in disease samples or models against controls
Resource: http://www.ncbi.nlm.nih.gov/geo/

Up-regulated or higher (286):
ABCA12 ABHD3 ACSL4 ACTA2 ACTG2 ACTN2 ADAM9 ADGRG6 ADM AGRN AKR1C1 ALAS1 ALDOB ANKRD17 ANPEP ANXA1 AP3D1 APOBEC1 AQP9 ARFGAP3 ARHGEF17 ARID5A ARSB ASS1 ATF3
ATOX1 ATP5F1B AZGP1 BASP1 BBLN BCL2A1 BHLHE40 BIRC3 BST2 BTN3A1 BTN3A2 BTN3A3 C1R C2orf72 C4BPA C4BPB CASP1 CASP4 CASP5 CAV1 CBX4 CCL11 CCL19 CCL20 CCL3
CCL4 CCN1 CCR6 CD27 CD3D CD53 CD55 CD74 CD79A CEACAM6 CEBPB CEMIP CFB CFI CHI3L1 CLBA1 CLU COL15A1 COL1A2 COL4A1 COL4A2 COL6A3 COQ2 CORO1A CPS1
CR2 CSTA CTPS1 CTSE CTSH CTSK CTSS CXCL1 CXCL11 CXCL13 CXCL2 CXCL3 CXCL6 CXCL8 CXCR4 DDX3Y DEFA5 DEFA6 DES DKFZP547J0410 DMBT1 DPYSL3 EFCAB11 EVI2B F2R
F3 FABP5 FAP FCER1G FCGR3A FILIP1L FSCN1 G0S2 GALC GBP1 GBP2 GEM GLRX GMDS GMFG GRIN1 GUCY1B1 GUSBP3 GZMA HCAR3 HCLS1 HCP5 HLA-DMA HLA-DPB1 HLA-DRB3
HMGN3 HOPX HSP90B1 HYAL1 ICAM1 ID2 IDH2 IDO1 IER3 IFI16 IFI30 IFITM1 IFITM3 IGFBP2 IGHG4 IGK IL13RA2 IL1B IL1RN IL33 IL6 INPP5D IRAK3 ISG20 KCNJ15
KIAA0894 KLK10 KLK11 KPNA2 LCN2 LCP1 LCP2 LDB2 LMO2 LOC100510519 LOXL2 LPCAT1 LPIN1 LRRC37A3 LYZ MAFF MATCAP2 ME1 MIA MICB MKNK2 MMP1 MMP10 MMP12 MMP7
MMP9 MMRN1 MPO MS4A1 MSN MYDGF MYH15 NAMPT NME1 NNMT NOS2 NOTCH3 NPTX2 NQO1 NUCB2 OLFM4 PDE4B PDIA3 PDK3 PDZK1IP1 PECAM1 PF4 PHLDA1 PHLDA2 PI3
PIM2 PIR PLA2G2A PLAAT3 PLAAT4 PLAU PLEK PODXL POLR2K POU2AF1 PRDX1 PSKH1 PSMB10 PSMB8 PSMB9 PSME2 PTGDS PTGS2 RBM8A RCN1 REG1A REG1B REG3A REPS1 RFTN1
RGS2 RGS3 RGS5 RPS4Y1 RYR2 S100A11 S100A8 S100A9 S100P SAA1 SCARB2 SEC61G SELL SERPINA1 SERPINB5 SERPINB6 SKAP1 SLC16A4 SLC1A7 SLC28A2 SMAD9 SORD SP110 SPARCL1 SPDEF
SPINK4 SPP1 SRGN STOM SULT1C2 TAP1 TCIRG1 TCL1A TCN1 TEK TFF1 TGFBI TGIF2 TGM2 TIMP1 TIMP4 TLN1 TM4SF1 TM4SF4 TMED3 TMEM158 TMSB10 TNC TNFAIP2 TNFRSF1B
TRIM29 TTC9 TUBA1A TUBB2A TYK2 TYMP UBD UBE2L6 VNN2 VWF WARS1

Down-regulated or lower (314):
ABCA8, ABCB1, ACADM, ACADSB, ACOT13, ACOT8, ACSM2A, ACTR2, ADAMDEC1, ADD3, ADGRA3, ADH1A, ADH1C, AKAP9, ALDH5A1, ANK3, ANKRD12, ANKRD46, APLP2, APOBEC3B, APOH, APOOL, AQP8, ARFIP1, ARHGAP44,
ARHGAP5, ATP2B1, ATP9A, AUTS2, AVIL, BBIP1, BBX, BCAS1, BCL10, BLOC1S1, BLTP1, BMP2K, BSG, BTBD3, BTG3, CA1, CA12, CA2, CAT, CCNG1, CCNT1, CD2AP, CDC14A, CDC42EP3, CEACAM7,
CEP350, CHD1, CHD9, CHP2, CILK1, CITED2, CKB, CLCN3, CLDN8, CLMN, CMAHP, COBL, COX20, CPEB3, CPM, CREBL2, CUL3, CUL5, CXADR, DDX17, DICER1, DIO1, DPY19L4, DSC2, DSTNP2,
DYRK2, EDN3, EEA1, EFNA1, EGFR, EIF1AX, EIF2S3, EMP1, ENDOD1, ENPP4, ENTPD5, EPS8, ETHE1, EXO1, EXPH5, F2RL1, FABP4, FAM169A, FAM8A1, FCGRT, FGF9, FGFR3, FKBP1A, FMO5, FOXA1,
FPGT, FRMD4B, FRYL, FRZB, FXYD3, FYB1, GAB1, GGH, GMFB, GNA13, GNAQ, GNE, GNG7, GOLIM4, GPC4, GPD1L, GUCA2A, GUCA2B, GUCY2C, H4C3, HAPLN1, HAVCR1, HMGCS2, HNF4G, HNMT,
HOXA2, HOXA5, HSD11B2, HSD17B2, HSD3B2, IGKV2OR22-4, IL1R2, IMPA2, ITM2A, ITPRID2, KIF5B, KLF5, KLK1, KRT20, LEPROT, LGALS2, LIMS1, LINC00869, LIPC, LOC613037, LPAR1, MAGEB1, MAOA, MAT2A, MATN2,
MBNL2, MEP1A, METTL18, MKRN1, MLLT3, MMUT, MPZL2, MT1A, MT1B, MT1E, MT1F, MT1G, MT1H, MT1M, MTAP, MTMR11, MTSS1, MXI1, NAAA, NBPF9, NCOA3, NEAT1, NECTIN3, NEDD4L, NELL1,
NEUROD1, NIPBL, NORAD, NPIPB3, NR1D2, NR3C2, NR5A2, NRAS, NRIP1, P2RY1, PADI2, PANK3, PAPOLA, PAPSS2, PCK1, PCMTD2, PCSK6, PDCD4, PDE3B, PDHA1, PER2, PEX12, PGAP1, PGM1, PHACTR2,
PHF3, PHLPP2, PIK3R1, PJA2, PKN2, PKP2, PLA2G4A, PLCE1, PLOD2, PLXDC2, PPM1B, PRDX6, PRKACB, PRKCI, PROS1, PSD3, PTGDR, PTN, PTPRO, PTPRR, RAB40B, RARRES1, RBP4, RMND5A, RND3,
RPS5, RPS6KA5, RRAS2, RSBN1, SATB2, SC5D, SCAF8, SCN9A, SCNN1D, SECTM1, SELENBP1, SEMA6A, SENP6, SEPHS2, SERPINB7, SHOC2, SIPA1L1, SKIC3, SLC16A1, SLC1A1, SLC26A2, SLC4A4, SLC4A7, SLK, SMAD5,
SMG1, SMG1P5, SMPDL3A, SNCA, SNHG29, SOSTDC1, SP3, SPAG9, SPECC1L, SPON1, SRI, SRR, SSX4, STBD1, SUCLA2, SUCLG2, SULT1B1, SUPT20H, SYNE2, SYNJ2, TAF7, TDP2, TESK2, TIPRL, TLR3,
TMBIM6, TMCO1, TMPO, TMT1A, TOPORS, TPH1, TRAPPC8, TRIM2, TRIM9, TSPAN6, TSPAN7, TST, TXNIP, UBQLN2, UGDH, UGT1A10, UGT2B7, UGT8, VIL1, VIPR1, VLDLR, VPS13A, VPS4B, WDFY3, WDR62,
WWP1, XIST, XK, ZBTB6, ZC3H13, ZG16, ZNF124, ZNF217, ZNF253, ZNF254, ZNF268, ZNF273, ZNF43, ZZZ3
